Organism: Homo sapiens
Source: Enrichr library LINCS L1000 Chem Pert
Set type: genes differentially expressed after treatment with a drug or compound
Resource: https://clue.io/

Up-regulated or higher (75):
- ABAT (4-aminobutyrate aminotransferase)
- ABCA1 (ATP binding cassette subfamily A member 1)
- AGPAT5 (1-acylglycerol-3-phosphate O-acyltransferase 5)
- AKAP13 (A-kinase anchoring protein 13)
- ARMH3 (armadillo like helical domain containing 3)
- ATP6V0E1 (ATPase H+ transporting V0 subunit e1)
- BLOC1S1 (biogenesis of lysosomal organelles complex 1 subunit 1)
- BRD3OS (BRD3 opposite strand)
- CBLL1 (Cbl proto-oncogene like 1)
- CCL2 (C-C motif chemokine ligand 2)
- CDC42 (cell division cycle 42)
- CMPK1 (cytidine/uridine monophosphate kinase 1)
- CNOT3 (CCR4-NOT transcription complex subunit 3)
- CNOT8 (CCR4-NOT transcription complex subunit 8)
- CPNE3 (copine 3)
- CREB1 (cAMP responsive element binding protein 1)
- EHD2 (EH domain containing 2)
- HESX1 (HESX homeobox 1)
- HTR5A (5-hydroxytryptamine receptor 5A)
- HUNK (hormonally up-regulated Neu-associated kinase)
- HUS1 (HUS1 checkpoint clamp component)
- IDH1 (isocitrate dehydrogenase (NADP(+)) 1)
- IFI44L (interferon induced protein 44 like)
- IFT81 (intraflagellar transport 81)
- IGF1R (insulin like growth factor 1 receptor)
- IGFALS (insulin like growth factor binding protein acid labile subunit)
- IL16 (interleukin 16)
- IL17RC (interleukin 17 receptor C)
- INF2 (inverted formin 2)
- ING1 (inhibitor of growth family member 1)
- IQGAP1 (IQ motif containing GTPase activating protein 1)
- ITCH (itchy E3 ubiquitin protein ligase)
- ITGA10 (integrin subunit alpha 10)
- ITGA2B (integrin subunit alpha 2b)
- ITGB4 (integrin subunit beta 4)
- ITPR1 (inositol 1,4,5-trisphosphate receptor type 1)
- KCNMA1 (potassium calcium-activated channel subfamily M alpha 1)
- KLHDC8A (kelch domain containing 8A)
- L1CAM (L1 cell adhesion molecule)
- LHCGR (luteinizing hormone/choriogonadotropin receptor)
- LOC100508797
- LPCAT4 (lysophosphatidylcholine acyltransferase 4)
- MAPRE3 (microtubule associated protein RP/EB family member 3)
- MSX1 (msh homeobox 1)
- NASP (nuclear autoantigenic sperm protein)
- NR0B1 (nuclear receptor subfamily 0 group B member 1)
- NR0B2 (nuclear receptor subfamily 0 group B member 2)
- OPRM1 (opioid receptor mu 1)
- PGM5 (phosphoglucomutase 5)
- PGRMC1 (progesterone receptor membrane component 1)
- PLCE1 (phospholipase C epsilon 1)
- PLPBP (pyridoxal phosphate binding protein)
- PPFIBP2 (PPFIB scaffold protein 2)
- PPIA (peptidylprolyl isomerase A)
- PPP2R5D (protein phosphatase 2 regulatory subunit B'delta)
- PTK2B (protein tyrosine kinase 2 beta)
- RETSAT (retinol saturase)
- SEC61A2 (SEC61 translocon subunit alpha 2)
- SNHG20 (small nucleolar RNA host gene 20)
- SNTB2 (syntrophin beta 2)
- SOS2 (SOS Ras/Rho guanine nucleotide exchange factor 2)
- SYNGR3 (synaptogyrin 3)
- TALDO1 (transaldolase 1)
- TANC2 (tetratricopeptide repeat, ankyrin repeat and coiled-coil containing 2)
- TGFBR2 (transforming growth factor beta receptor 2)
- TM4SF1 (transmembrane 4 L six family member 1)
- TM6SF1 (transmembrane 6 superfamily member 1)
- WASHC3 (WASH complex subunit 3)
- XK (X-linked Kx blood group antigen, Kell and VPS13A binding protein)
- ZNF329 (zinc finger protein 329)
- ZNF362 (zinc finger protein 362)
- ZWILCH (zwilch kinetochore protein)
- ZWINT (ZW10 interacting kinetochore protein)
- ZXDB (zinc finger X-linked duplicated B)
- ZXDC (ZXD family zinc finger C)

Down-regulated or lower (36):
ABCF3, ACOX1, ADCY2, ADGRE5, AP1M2, ASF1B, ASPH, ASS1, ATP6V1E1, ATXN7L1, B3GALT2, BTC, C10orf95, CALR, CEP135, CNOT6, COMT, DFFB, DIAPH1, DICER1, DPY19L2P2, EAF2, FGA, GDI2, HPRT1,
IGFBP1, IGFBP2, IKBKE, MIR9-1HG, NRIP1, PCLAF, PPIG, RAP1GAP, TGFBR2, TM9SF3, TNFRSF4

Gene list: CPC009 A375 6H-BRD-K52800308-10.0
